Gene list: Genes Down-Regulated In Microglia Vs Macrophages PMID28671693
Species: Mus musculus
Database: Enrichr library HDSigDB Mouse 2021
Study: PMID:28671693
Set type: gene signatures collected for Huntington's disease research
Resource: https://www.hdinhd.org/

Genes (364):
Lpl, Cd36, Pmp22, Cygb, Slc25a51, Rab20, B3gnt8, Msmo1, Cd82, Slc25a20, Mylk, Psmb3, Rhpn1, Itga3, Elob, Atp9a, Camk1, Cpne8, Nceh1, Sh3bp5, Hk3, Mpp1, Slc38a1, Slc31a2, Srd5a3,
Bnip3, Htr7, Vat1, Dok2, Vim, Slc22a15, Matk, Lilra5, Pkm, C5ar1, Vnn1, Sdc2, Metrnl, Rab13, Arl4c, Htra4, Cd300lb, Pgd, Calm3, Slc2a6, Aldh1a2, Hexb, Grb10, Glipr2, Dapk1,
Phlda1, Slc38a6, Cdyl2, Rap2b, Fxyd6, Capg, Rab7b, Qpct, Fam131b, Stbd1, Eif5a, Kcne1, Vcan, Myl12b, Socs3, Mgl2, Tlr8, Eif4e3, Prdx1, Gstp1, Sel1l3, Cd300e, Ahrr, Asgr1, Synj2,
Optn, Ctsk, Tesl2, Cyp27b1, Fpr-rs7, Sqstm1, Abracl, Insig1, Myl6b, Gsto1, Sntb1, Irf4, Anxa2, Cd151, Srxn1, Mapk13, Rragd, Sulf2, Col23a1, Crim1, Cd44, Cpt1a, Tmem53, Lmna, Fabp3,
Slc39a8, Sult1a1, Rassf3, Tnfsf14, Tubb3, Hsd3b7, Pla2g7, Stk39, Acp5, Npc2, Ctsz, Nrip3, Rtn1, Tie1, Tdrd9, Pcbd1, Ctnnal1, Ada, Smim3, Slc9a7, Fpr3, Ccdc88c, Fry, Ap1s1, Slc22a4,
Cyp27a1, Ahr, Tcn2, S100a6, Galm, Slc16a6, Mmp9, Septin9, Otub2, Mfsd6, Tnni2, Cd63, Prkar2b, Ptgfrn, Rala, Spsb1, Ace, Tnfsf15, Plin2, Emp3, Itgae, Slc26a11, Gpr157, Strip2, Acat2,
Ap2s1, Pabpc1, Csf1, Igfbp7, Thbs1, Papss1, Amdhd1, Lamp1, Lsp1, Hip1, Cox7a2, Ctss, Cystm1, Rny1, Pim3, Pde6g, Ptpn22, Dtx4, Gas7, Marco, Cdc42bpa, Ccdc43, Mitf, Rflnb, Kcnn4,
Lgals1, Agpat4, Cd68, Ifi30, G0s2, Rara, Cdk14, Asrgl1, Calm2, Kctd15, Pam, Glud1, Sytl1, Fgr, Slc41a2, Sh3bgrl3, Lgals3, Tifab, Pdk4, Gfod1, Sema3c, Cnih3, Atp6v1f, Cox5b, Slc25a43,
Blvrb, Ctsd, Rpl39l, Itgad, Sqle, Ccser1, S100a4, Iqgap2, Arhgap10, Crtc3, Slco3a1, Lrrc3, Lcp1, Ccl22, mt-Nd6, Ebp, Lipa, Apbb2, Tmem38b, Taldo1, Lrp5, Gm2a, Flnb, Vdr, Rab6a,
Top1mt, Adam8, Sema6b, Trim47, Itga4, Gchfr, Col6a1, Snord33, Anxa6, Syn2, Slc25a24, Flna, Ndufa1, Ece1, Fbp1, Nlrp12, Itgb8, Palld, Tfrc, Dram1, Rgcc, Il27ra, Mpzl3, Gpnmb, Tbc1d2,
Clec12a, Nhs, Ahnak, Lta4h, Antxr2, Plp2, Fcmr, Dixdc1, Mapk6, Tdp2, Aplp2, Il1rn, Selenop, Sgtb, Clec4e, Anxa1, Ctsl, Niban2, Cstb, B2m, Ankrd29, Eva1b, Atp6ap2, Mboat2, Gcnt1,
Ecm1, Fabp5, Cfp, Rab42, S1pr4, Tagln2, Acot13, Ppm1h, Slc5a3, Uqcrh, Cd101, Acot1, Epas1, Mras, Otoa, Slc45a3, Nenf, Plxnc1, Mgll, Slamf8, Tspan4, Cat, Emilin2, Sod2, Tnfrsf9,
Cadm1, Rab11fip4, Fyn, Nop10, Celsr1, St14, Macc1, Cttn, Mllt3, Litaf, Colec12, Cfd, Mrps6, Fuca1, Pcsk6, Rnase1, Sparc, Ccl2, Crybg1, Bloc1s2, Mctp1, Clec11a, Triap1, Sh3pxd2b, Tns1,
Cd22, Kcnab2, Ndufb9, Dhcr24, Lgals9, Tgfbi, Bst1, Ncf2, Ldlrad3, Birc3, Spa17, Cd9, Dhcr7, Pld3, Arrdc4, Slc2a3, Clip4, Cnn2, Prxl2b, Sash1, Uqcr11, Mreg, Txnrd1, Add3, Sdhb,
S100a9, Iqgap1, Clic4, Jaml, Atp6v1a, Anpep, Actn1, Mospd1, Timp1, Ccr2, Abcc3, Lacc1, Papss2, Nr1h3
